Gene list: Trophoblast Hts Tead4 Knock GSE144809 1
Species: Homo sapiens
Database: Enrichr library RNAseq Automatic GEO Signatures Human
Study: GSE144809
Set type: genes differentially expressed between conditions of a GEO RNA-seq study

Up-regulated or higher (250):
COL1A1, LYPD5, GFPT2, PCP4L1, TEAD3, PLIN2, GCNT1, TP53I11, MFSD6, MYLIP, LAMP1, RAB24, HSD17B1P1, SLC13A4, DENND2D, RALGDS, ERN1, PLEKHG6, MED13, MMP19, MUC15, CMAHP, BCAM, EPN2, ATP6V1B1,
PHC1, GPR78, PDLIM2, WHAMMP2, PCOLCE, CCKBR, SIRPA, KRT23, ATP2B4, SLC52A1, PLCD1, ACHE, CLSTN3, LGALS16, ENTREP3, ADM2, TMPRSS2, BDKRB2, CYP19A1, NID1, GABRE, CRYL1, HSPA1A, AMPD3, ABHD17C,
ERVV-2, PHKG2, CPZ, KAZN, NBPF10, SAMD14, HSD17B14, SIAH2, FN3K, OPTN, ANGPT4, JUNB, TRIM14, SIAH1, TBC1D17, SIPA1L2, ACSS1, CKMT1B, DHRSX, TBX3, CHSY1, CERCAM, PLEKHM1P1, IER5, FABP7,
CSRNP2, HSPG2, CCNL2, MIMS2, NBPF19, RPS6KA5, CELSR3, SLC27A6, PLD3, FREM2, PXDC1, NOS2, KDM6B, HES1, FBLIM1, CCR7, PREX1, NABP1, NECTIN4, ACSF2, ARL4C, CTSB, SIRT2, CALHM2, GGT7,
SYK, GADD45B, MUC3A, CLCN6, CYBA, CSMD1, APOE, NR4A3, CACFD1, MAP3K8, NIPA1, LMNTD2, TACC2, LIPG, MAN2B1, PIK3C2B, RAP2C, C12orf57, LMBR1L, VIPR1, CYFIP2, LEP, SMARCA1, PBXIP1, ZFAT,
SNX27, NETO2, PXDN, LGMN, TRAK1, TYRO3, ESRRG, RNF103, FYN, SEMA4G, PCDHGC3, EEIG1, CPAMD8, ALAS1, TMEM132A, DDIT4, ENGASE, NPNT, CAV1, PGF, MAST4, KDM7A, BAG1, FKBP14, SGSM2,
PRICKLE4, PROM2, FSD1, CCND2, CFAP57, PSME1, SYT7, CEBPB, DPPA4, METRNL, GADD45G, ATP6V1C2, LRP1, TMT1A, CYRIA, RGL2, STX16, HAPLN1, LRP4, ABCA12, CCNL1, MAP3K4, ATP2A3, BTN3A2, STAT2,
ATP6AP1, ACP5, SEMA6D, TM7SF2, TSC22D1, LTK, GNE, TRIB1, FBRS, MTUS1, GRN, FGD6, ATF3, GABBR1, CYTH2, MARCHF9, ZBTB40, WSB1, NRP1, GNAS, MAPKBP1, LZTS2, MAN2A1, EPHB4, CRYBG1,
PHLDA2, KCNC3, TXNIP, ABTB2, CKAP4, IGSF8, SLC22A17, DEPP1, SIDT2, MED12L, IFI6, PI4KAP1, BHLHE41, MOV10, LATS2, CHAC1, GAA, PLAU, SACK1G, NEU1, LRRC3, NCOA3, SORBS2, IER5L, MST1,
SLC27A2, TLR7, C20orf96, NBPF14, FMNL2, CNST, IRF2BP2, C22orf23, NR4A1, CAPS, ACKR3, NENF, DLG5, CKB, ADAP2, CRAT, OS9, ADM, ABCA7, HSPA1B, SASH1, HLA-C, PLCXD1, TBC1D20, RP11-124L9.6

Down-regulated or lower (250):
ACOT7, ACTB, ACTC1, ADRA2A, AGPAT2, AK4, AKAP12, ANKRD33B, ANLN, ANP32B, ANXA2, ANXA8, AQP3, ARHGAP11A, ARHGAP35, ARHGEF39, ARMC6, ASNS, ASPM, ATAD3A, ATF5, AURKA, AURKB, AXIN1, BANF1,
BIRC5, BOP1, BUB1, BUB1B, C6orf132, CALM2, CARD10, CAVIN1, CBX5, CCDC86, CCNA2, CCNB1, CCNB2, CCNF, CCT2, CCT5, CDC20, CDC25A, CDC25B, CDC42BPA, CDCA2, CDCA3, CDK1, CDKN3, CENPA,
CENPB, CENPE, CENPF, CENPU, CENPW, CHML, CIP2A, CISD3, CIT, CKAP2, CKAP2L, CLUH, CPNE7, CS, CSE1L, CTNNAL1, CTPS1, DCTD, DDX21, DEK, DENR, DEPDC1, DLC1, DLD, DLGAP5,
DSG3, DTL, EBNA1BP2, ECT2, EIF2AK4, ELOVL6, EMILIN2, ERCC6L, ERGIC1, ESPL1, EXOSC2, FABP5P7, FADD, FANCD2, FARSB, FUBP1, GALM, GALNT6, GAS2L1, GCLM, GEMIN4, GINS1, GLUD1, GMPS, GNG10,
GTF2A2, H2AX, HAND1, HIP1, HJURP, HMGB1, HMGB2, HMGN2, HMMR, HNRNPA3, HNRNPH3, IARS1, INCENP, IPO4, KIF11, KIF14, KIF20A, KIF23, KIF2C, KIF4A, KIFC1, KNL1, KPNA2, KPNB1, LASP1,
LBH, LBR, LOXL2, LYRM1, MAD2L1, MAZ, MCM4, MCM6, MDC1, MKI67, MPHOSPH9, MRPS2, MRTO4, MSH6, MTHFD1, MTHFD2, MTMR2, MYBBP1A, MYBL2, MYH10, NCAPD2, NCAPG, NCAPG2, NCAPH, NDC80,
NEK2, NOL6, NQO1, NUCKS1, NUCLEOLIN, NUDT15, NUP37, NUSAP1, OLFML3, PA2G4, PABPC4, PALLD, PCNA, PEF1, PES1, PFAS, PLAC8, PLK1, PLS3, POLA1, POLA2, POLR1G, PRC1, PRPS1, PRR11,
PSAT1, PTGR1, PTTG1, RAB8A, RACGAP1, RAN, RANBP1, RCC2, RNF128, RP11-673C5.1, RPL22L1, RPL7L1, RRM1, RRP1B, SACK1A, SACK1D, SEH1L, SFPQ, SHCBP1, SHROOM2, SKA1, SKA3, SLBP, SLC1A5, SLC7A11,
SMC2, SMC4, SNX5, SOX15, SPECC1L-ADORA2A, SPTBN1, SPTLC2, SRSF2, STC2, STON2, SUMO3, SYNCRIP, SYT16, TACC3, TAGLN2, TBL1X, TCF19, TCOF1, TEAD4, THRB, TIAM1, TIMM10, TK1, TLN2, TMOD3,
TMPO, TOP2A, TPK1, TPM1, TPX2, TRIP13, TTK, TUBA1B, TUBA1C, TUBB, TUBB2B, TXN, TYMS, UBE2C, UBE2E1, UBE2S, UHRF1, UTP4, WARS1, WNT9A, YARS1, YDJC, ZNF395, ZWILCH, ZWINT
